Gene list: ikarugamycin-918
Species: Homo sapiens
Database: Harmonizome dataset CMAP Signatures of Differentially Expressed Genes for Small Molecules
Set type: small molecule perturbation
Association: gene-small molecule associations by differential expression of gene following small molecule perturbation
Measurement: gene expression by microarray

Increased expression (99):
EPHX2 ZNF480 KLF6 MAPK14 RPS2 ZBTB33 CTSZ COL10A1 DAPP1 INKA2 CALD1 OR51E2 SUGP1 ACOXL ITGB1 MVK AGTR1 RPS6 NR2E3 SLC2A6 ARID1A FLOT1 L3MBTL1 TRIO PTGER3
ERCC2 EXTL3 WWOX TREX1 PRSS50 TMC7 CTBS C1orf159 PPP2R5B ELL ERCC4 LMO4 TNS2 FOXL1 WDR1 GREB1L ST3GAL6 TAT CLCF1 EFCAB11 NLE1 ASTN2 DPY19L1P1 NDST1 EGR1
TUBA3C CLCN5 ZZEF1 CHRNA4 DUSP4 ZNF205 ZNF79 CLDN1 GSPT1 TRIM5 HOXD13 PRKD3 PSMB1 TECPR2 TRIM23 MAFF TSNAXIP1 STOM PDE4DIP CSRP3 IBTK GGA2 MED25 LHX2 NCOA2
CYP2A7P1 MBNL2 PPP1R2C ZCCHC24 ARRB1 NRF1 MRTFA CTIF CSNK1G1 SIRT3 STON1 TAF9B SCEL ARAP1 ITPR1 JUND PAPOLB TMEM259 IGF2BP3 MAP3K1 PARD6B SEMA3F ATP6AP2 ZSCAN26

Decreased expression (96):
- A4GALT (alpha 1,4-galactosyltransferase (P1PK blood group))
- ABCA5 (ATP binding cassette subfamily A member 5)
- ADPRM (ADP-ribose/CDP-alcohol diphosphatase, manganese dependent)
- ALOX12P2 (arachidonate 12-lipoxygenase pseudogene 2)
- ARHGAP45 (Rho GTPase activating protein 45)
- ARHGEF3 (Rho guanine nucleotide exchange factor 3)
- ASPHD1 (aspartate beta-hydroxylase domain containing 1)
- ATP13A2 (ATPase cation transporting 13A2)
- BBOF1 (basal body orientation factor 1)
- BRPF1 (bromodomain and PHD finger containing 1)
- C10orf88 (chromosome 10 open reading frame 88)
- C5AR2 (complement C5a receptor 2)
- CCDC85C (coiled-coil domain containing 85C)
- CCNE1 (cyclin E1)
- CDC42EP1 (CDC42 effector protein 1)
- CDK20 (cyclin dependent kinase 20)
- CEBPA (CCAAT enhancer binding protein alpha)
- CENPO (centromere protein O)
- CIRSR (corepressor of RBPJ and splicing regulator)
- CISH (cytokine inducible SH2 containing protein)
- CNP (2',3'-cyclic nucleotide 3' phosphodiesterase)
- CRIP1 (cysteine rich protein 1)
- DCAF10 (DDB1 and CUL4 associated factor 10)
- DCLRE1A (DNA cross-link repair 1A)
- DGAT1 (diacylglycerol O-acyltransferase 1)
- DIP2A (DIP2 acetate--CoA ligase A)
- DMTN (dematin actin binding protein)
- DRC8 (dynein regulatory complex subunit 8)
- DTX4 (deltex E3 ubiquitin ligase 4)
- EHHADH (enoyl-CoA hydratase and 3-hydroxyacyl CoA dehydrogenase)
- ERCC5 (ERCC excision repair 5, endonuclease)
- ETAA1 (ETAA1 activator of ATR kinase)
- FHIP2B (FHF complex subunit HOOK interacting protein 2B)
- FURIN (furin, paired basic amino acid cleaving enzyme)
- GNA14 (G protein subunit alpha 14)
- GNAZ (G protein subunit alpha z)
- GTF3C5 (general transcription factor IIIC subunit 5)
- GUCY1B2 (guanylate cyclase 1 soluble subunit beta 2 (pseudogene))
- GUSBP3 (GUSB pseudogene 3)
- H2BC11 (H2B clustered histone 11)
- HDAC5 (histone deacetylase 5)
- HOXC10 (homeobox C10)
- IL17RA (interleukin 17 receptor A)
- KDM5C (lysine demethylase 5C)
- KIAA0319L (KIAA0319 like)
- KIAA0894
- KLHL27 (kelch like family member 27)
- LOC730101 (uncharacterized LOC730101)
- MAN2C1 (mannosidase alpha class 2C member 1)
- MKNK1 (MAPK interacting serine/threonine kinase 1)
- MORC4 (MORC family CW-type zinc finger 4)
- MOSPD3 (motile sperm domain containing 3)
- MRPS18C (mitochondrial ribosomal protein S18C)
- NAG18
- NAGPA (N-acetylglucosamine-1-phosphodiester alpha-N-acetylglucosaminidase)
- NEDD4 (NEDD4 E3 ubiquitin protein ligase)
- NHLRC2 (NHL repeat containing 2)
- PDE6B (phosphodiesterase 6B)
- PDK1 (pyruvate dehydrogenase kinase 1)
- PDZRN3 (PDZ domain containing ring finger 3)
- PLA2G15 (phospholipase A2 group XV)
- PLEKHA6 (pleckstrin homology domain containing A6)
- POLH (DNA polymerase eta)
- POLL (DNA polymerase lambda)
- PRPH (peripherin)
- PTPN13 (protein tyrosine phosphatase non-receptor type 13)
- QTRT1 (queuine tRNA-ribosyltransferase catalytic subunit 1)
- RAPGEFL1 (Rap guanine nucleotide exchange factor like 1)
- RBM42 (RNA binding motif protein 42)
- RHPN1-AS1 (RHPN1 antisense RNA 1)
- RPGR (retinitis pigmentosa GTPase regulator)
- SCGB2A2 (secretoglobin family 2A member 2)
- SCN1B (sodium voltage-gated channel beta subunit 1)
- SH2B3 (SH2B adaptor protein 3)
- SLC25A22 (solute carrier family 25 member 22)
- SLC2A8 (solute carrier family 2 member 8)
- SLC35F5 (solute carrier family 35 member F5)
- SOAT1 (sterol O-acyltransferase 1)
- SOX12 (SRY-box transcription factor 12)
- SREK1IP1 (SREK1 interacting protein 1)
- STRN4 (striatin 4)
- UBQLN4 (ubiquilin 4)
- USB1 (U6 snRNA biogenesis phosphodiesterase 1)
- USP5 (ubiquitin specific peptidase 5)
- WDR91 (WD repeat domain 91)
- ZBTB39 (zinc finger and BTB domain containing 39)
- ZBTB48 (zinc finger and BTB domain containing 48)
- ZNF160 (zinc finger protein 160)
- ZNF250 (zinc finger protein 250)
- ZNF254 (zinc finger protein 254)
- ZNF34 (zinc finger protein 34)
- ZNF430 (zinc finger protein 430)
- ZNF721 (zinc finger protein 721)
- ZNF76 (zinc finger protein 76)
- ZNF778 (zinc finger protein 778)
- ZNF91 (zinc finger protein 91)
